# CRCGN008_HEPG2_24H:A08

Organism: Homo sapiens
Source: Harmonizome dataset Carcinogenome Chemical Perturbation Carcinogenicity Signatures
Set type: small molecule perturbation
Association: gene-small molecule perturbation associations by differential expression of gene following small molecule perturbation
Measurement: gene expression by L1000 assay

2,6-dinitrotoluene 19.7 um perturbation at 24 h in HEPG2 (Carcinogenome)

Increased expression (36):
ABCC5 CCL2 PPARG MYLK CHMP6 AMDHD2 RPP38 INPP4B PRR15L CHN1 TIAM1 ARL4C CDC45 RRAGA APBB2 DENND2D JADE2 SCRN1 SFTPB DCUN1D4 GDPD5 GRWD1 INPPL1 SLC39A14 CYCS
PLSCR1 MAPKAPK2 RNF123 GSTZ1 SLC20A1 POU2AF1 MSH2 NMU PCYT2 TRIM37 TSLIG3A

Decreased expression (66):
- LDHD (lactate dehydrogenase D)
- ZNF586 (zinc finger protein 586)
- ST6GALNAC2 (ST6 N-acetylgalactosaminide alpha-2,6-sialyltransferase 2)
- CNDP2 (carnosine dipeptidase 2)
- DNAJB1 (DnaJ heat shock protein family (Hsp40) member B1)
- TIMM9 (translocase of inner mitochondrial membrane 9)
- GDF15 (growth differentiation factor 15)
- USP6NL (USP6 N-terminal like)
- CCNB2 (cyclin B2)
- TRIB3 (tribbles pseudokinase 3)
- DHRS7 (dehydrogenase/reductase 7)
- HLA-DMA (major histocompatibility complex, class II, DM alpha)
- PSMD2 (proteasome 26S subunit ubiquitin receptor, non-ATPase 2)
- FASTKD5 (FASTK mitochondrial RNA regulator 5)
- LSM5 (LSM5 homolog, U6 small nuclear RNA and mRNA degradation associated)
- RNF167 (ring finger protein 167)
- SCAND1 (SCAN domain containing 1)
- ZNF134 (zinc finger protein 134)
- WASHC4 (WASH complex subunit 4)
- OXA1L (OXA1L mitochondrial inner membrane insertase)
- ZNF813 (zinc finger protein 813)
- ZNF329 (zinc finger protein 329)
- OPRK1 (opioid receptor kappa 1)
- KLHL25 (kelch like family member 25)
- LRRC49 (leucine rich repeat containing 49)
- LARP6 (La ribonucleoprotein 6, translational regulator)
- ACTR6 (actin related protein 6)
- HSPA6 (heat shock protein family A (Hsp70) member 6)
- CBX4 (chromobox 4)
- ARAP3 (ArfGAP with RhoGAP domain, ankyrin repeat and PH domain 3)
- FBXL5 (F-box and leucine rich repeat protein 5)
- LOC128125814 (uncharacterized LOC128125814)
- CYP39A1 (cytochrome P450 family 39 subfamily A member 1)
- CCNH (cyclin H)
- PPFIA2 (PPFI scaffold protein A2)
- LRPAP1 (LDL receptor related protein associated protein 1)
- SEC22A (SEC22 homolog A, vesicle trafficking protein)
- PNPLA4 (patatin like domain 4, phospholipase and triacylglycerol lipase)
- BAG4 (BAG cochaperone 4)
- MNAT1 (MNAT1 component of CDK activating kinase)
- RXRG (retinoid X receptor gamma)
- ZIM3 (zinc finger imprinted 3)
- ZNF587B (zinc finger protein 587B)
- CSTA (cystatin A)
- FZD10 (frizzled class receptor 10)
- SLC15A2 (solute carrier family 15 member 2)
- EGFL8 (EGF like domain multiple 8)
- HOXB13 (homeobox B13)
- COG7 (component of oligomeric golgi complex 7)
- BNC1 (basonuclin zinc finger protein 1)
- PPP1R17 (protein phosphatase 1 regulatory subunit 17)
- IER3 (immediate early response 3)
- RFPL2 (ret finger protein like 2)
- EIF5AL1 (eukaryotic translation initiation factor 5A like 1)
- ZNF606 (zinc finger protein 606)
- TRIM68 (tripartite motif containing 68)
- PHAF1 (phagophore assembly factor 1)
- HOOK3 (hook microtubule tethering protein 3)
- LILRA5 (leukocyte immunoglobulin like receptor A5)
- TTC23 (tetratricopeptide repeat domain 23)
- SELL (selectin L)
- ZNF211 (zinc finger protein 211)
- FN3K (fructosamine 3 kinase)
- EPHA1 (EPH receptor A1)
- ZNF304 (zinc finger protein 304)
- PRRG2 (proline rich and Gla domain 2)
